Perindopril (erbumine)_NCI-H2347
Homo sapiens, Harmonizome dataset Tahoe Therapeutics Tahoe 100M Perturbation Atlas

Perindopril (erbumine) perturbation in NCI-H2347 cell line (Tahoe Therapeutics)

Set type: drug perturbation
Association: gene-drug perturbation associations by differential expression of gene following drug perturbation
Measurement: gene expression by RNA-seq

Increased expression (100):
- FN1 (fibronectin 1)
- ASPH (aspartate beta-hydroxylase)
- ITGA2 (integrin subunit alpha 2)
- DCBLD2 (discoidin, CUB and LCCL domain containing 2)
- FNDC3B (fibronectin type III domain containing 3B)
- ALCAM (activated leukocyte cell adhesion molecule)
- TRIO (trio Rho guanine nucleotide exchange factor)
- ELL2 (elongation factor for RNA polymerase II 2)
- DSCAM (DS cell adhesion molecule)
- LMO7 (LIM domain 7)
- NPM1 (nucleophosmin 1)
- RNF145 (ring finger protein 145)
- NAMPT (nicotinamide phosphoribosyltransferase)
- MYO6 (myosin VI)
- NCKAP1 (NCK associated protein 1)
- MBNL1 (muscleblind like splicing regulator 1)
- CALM2 (calmodulin 2)
- GOLGA4 (golgin A4)
- CTNNA1 (catenin alpha 1)
- TXNRD1 (thioredoxin reductase 1)
- TOP2A (DNA topoisomerase II alpha)
- MAL2 (mal, T cell differentiation protein 2)
- PTK2 (protein tyrosine kinase 2)
- CCNL1 (cyclin L1)
- GBE1 (1,4-alpha-glucan branching enzyme 1)
- MARCHF6 (membrane associated ring-CH-type finger 6)
- TBL1XR1 (TBL1X/Y related 1)
- LAMC2 (laminin subunit gamma 2)
- COPA (coat protein complex I subunit alpha)
- MSMO1 (methylsterol monooxygenase 1)
- KDM6A (lysine demethylase 6A)
- ADAM9 (ADAM metallopeptidase domain 9)
- APLP2 (amyloid beta precursor like protein 2)
- MBOAT2 (membrane bound glycerophospholipid O-acyltransferase 2)
- DHX15 (DEAH-box helicase 15)
- TFG (trafficking from ER to golgi regulator)
- UBR5 (ubiquitin protein ligase E3 component n-recognin 5)
- PAPOLA (poly(A) polymerase alpha)
- ERBIN (erbb2 interacting protein)
- TSC22D2 (TSC22 domain family member 2)
- WAC (WW domain containing adaptor with coiled-coil)
- SMAD3 (SMAD family member 3)
- SMURF2 (SMAD specific E3 ubiquitin protein ligase 2)
- SPAG9 (sperm associated antigen 9)
- HSP90AB1 (heat shock protein 90 alpha family class B member 1)
- PABPC1 (poly(A) binding protein cytoplasmic 1)
- RUNX1 (RUNX family transcription factor 1)
- RALGPS2 (Ral GEF with PH domain and SH3 binding motif 2)
- ANXA2 (annexin A2)
- MSN (moesin)
- CLIP4 (CAP-Gly domain containing linker protein family member 4)
- SEC23A (SEC23 homolog A, COPII component)
- CD109 (CD109 molecule)
- ECT2 (epithelial cell transforming 2)
- YTHDC1 (YTH N6-methyladenosine RNA binding protein C1)
- RBM39 (RNA binding motif protein 39)
- HNRNPA1 (heterogeneous nuclear ribonucleoprotein A1)
- ITGB1 (integrin subunit beta 1)
- HNRNPH1 (heterogeneous nuclear ribonucleoprotein H1)
- MAP4K5 (mitogen-activated protein kinase kinase kinase kinase 5)
- DST (dystonin)
- RICTOR (RPTOR independent companion of MTOR complex 2)
- PUM2 (pumilio RNA binding family member 2)
- RAD21 (RAD21 cohesin complex component)
- ARRDC3 (arrestin domain containing 3)
- USP9X (ubiquitin specific peptidase 9 X-linked)
- KMT2C (lysine methyltransferase 2C)
- PPP2R5E (protein phosphatase 2 regulatory subunit B'epsilon)
- HNRNPDL (heterogeneous nuclear ribonucleoprotein D like)
- CHD1 (chromodomain helicase DNA binding protein 1)
- TOP2B (DNA topoisomerase II beta)
- CDC50A (cell division cycle 50 P4-ATPase accessory subunit A)
- NFKBIZ (NFKB inhibitor zeta)
- SLMAP (sarcolemma associated protein)
- TMEM39A (transmembrane protein 39A)
- SGMS2 (sphingomyelin synthase 2)
- MYO5B (myosin VB)
- PTBP2 (polypyrimidine tract binding protein 2)
- G2E3 (G2/M-phase specific E3 ubiquitin protein ligase)
- DHX9 (DExH-box helicase 9)
- CAPN2 (calpain 2)
- TMF1 (TATA element modulatory factor 1)
- ATP1B1 (ATPase Na+/K+ transporting subunit beta 1)
- WDFY3 (WD repeat and FYVE domain containing 3)
- DYRK1A (dual specificity tyrosine phosphorylation regulated kinase 1A)
- ZFAND3 (zinc finger AN1-type containing 3)
- GLS2 (glutaminase 2)
- NR3C1 (nuclear receptor subfamily 3 group C member 1)
- ANLN (anillin, actin binding protein)
- MYH9 (myosin heavy chain 9)
- RYK (receptor like tyrosine kinase)
- SMG7 (SMG7 nonsense mediated mRNA decay factor)
- HNRNPA2B1 (heterogeneous nuclear ribonucleoprotein A2/B1)
- ERRFI1 (ERBB receptor feedback inhibitor 1)
- IQGAP1 (IQ motif containing GTPase activating protein 1)
- LRRFIP2 (LRR binding FLII interacting protein 2)
- LAMC1 (laminin subunit gamma 1)
- DDX5 (DEAD-box helicase 5)
- PUM1 (pumilio RNA binding family member 1)
- PCBP2 (poly(rC) binding protein 2)

Decreased expression (100):
- FTL (ferritin light chain)
- TMSB10 (thymosin beta 10)
- GAPDH (glyceraldehyde-3-phosphate dehydrogenase)
- PTMA (prothymosin alpha)
- ACTG1 (actin gamma 1)
- IFI27 (interferon alpha inducible protein 27)
- RPL35A (ribosomal protein L35a)
- ISG15 (ISG15 ubiquitin like modifier)
- RPL23 (ribosomal protein L23)
- RPLP1 (ribosomal protein lateral stalk subunit P1)
- IFI6 (interferon alpha inducible protein 6)
- HSP90B1 (heat shock protein 90 beta family member 1)
- PARP14 (poly(ADP-ribose) polymerase family member 14)
- RPS19 (ribosomal protein S19)
- IFITM3 (interferon induced transmembrane protein 3)
- RNF213 (ring finger protein 213)
- TPT1 (tumor protein, translationally-controlled 1)
- FBXO32 (F-box protein 32)
- RPL34 (ribosomal protein L34)
- IFI16 (interferon gamma inducible protein 16)
- S100A6 (S100 calcium binding protein A6)
- RPLP2 (ribosomal protein lateral stalk subunit P2)
- SOX4 (SRY-box transcription factor 4)
- RPS8 (ribosomal protein S8)
- HLA-B (major histocompatibility complex, class I, B)
- S100A10 (S100 calcium binding protein A10)
- HLA-A (major histocompatibility complex, class I, A)
- WSB1 (WD repeat and SOCS box containing 1)
- FTH1 (ferritin heavy chain 1)
- RPL19 (ribosomal protein L19)
- EIF1 (eukaryotic translation initiation factor 1)
- RPS29 (ribosomal protein S29)
- RPS23 (ribosomal protein S23)
- G0S2 (G0/G1 switch 2)
- CSTB (cystatin B)
- RPL8 (ribosomal protein L8)
- IFITM1 (interferon induced transmembrane protein 1)
- STAT1 (signal transducer and activator of transcription 1)
- RPS14 (ribosomal protein S14)
- LAMB3 (laminin subunit beta 3)
- RPS27 (ribosomal protein S27)
- RPS6 (ribosomal protein S6)
- S100A9 (S100 calcium binding protein A9)
- RPL37 (ribosomal protein L37)
- RPL12 (ribosomal protein L12)
- TMSB4X (thymosin beta 4 X-linked)
- RPS13 (ribosomal protein S13)
- RPL28 (ribosomal protein L28)
- MT2A (metallothionein 2A)
- RPS12 (ribosomal protein S12)
- LOC112694756 (uncharaterized LOC112694756)
- SQSTM1 (sequestosome 1)
- MX2 (MX dynamin like GTPase 2)
- RPS17 (ribosomal protein S17)
- COXFA4L3 (cytochrome c oxidase associated subunit FA4L3)
- MX1 (MX dynamin like GTPase 1)
- MDK (midkine)
- RPS16 (ribosomal protein S16)
- TPI1 (triosephosphate isomerase 1)
- RPL32 (ribosomal protein L32)
- RPL9 (ribosomal protein L9)
- RACK1 (receptor for activated C kinase 1)
- IFIH1 (interferon induced with helicase C domain 1)
- GNAS (GNAS complex locus)
- RPS25 (ribosomal protein S25)
- RPL36 (ribosomal protein L36)
- SP100 (SP100 nuclear body protein)
- HSPB1 (heat shock protein family B (small) member 1)
- ENO2 (enolase 2)
- RPL37A (ribosomal protein L37a)
- RPS21 (ribosomal protein S21)
- RPL30 (ribosomal protein L30)
- RPL15 (ribosomal protein L15)
- LY6E (lymphocyte antigen 6 family member E)
- IGFBP3 (insulin like growth factor binding protein 3)
- LGALS3 (galectin 3)
- RPS27A (ribosomal protein S27a)
- DDX60L (DExD/H-box 60 like)
- LGALS1 (galectin 1)
- RPS10 (ribosomal protein S10)
- HERC5 (HECT and RLD domain containing E3 ubiquitin protein ligase 5)
- RPS20 (ribosomal protein S20)
- DDX60 (DExD/H-box helicase 60)
- WARS1 (tryptophanyl-tRNA synthetase 1)
- IFIT3 (interferon induced protein with tetratricopeptide repeats 3)
- PKM (pyruvate kinase M1/2)
- P4HB (prolyl 4-hydroxylase subunit beta)
- LPP (LIM domain containing preferred translocation partner in lipoma)
- EEF1D (eukaryotic translation elongation factor 1 delta)
- PPDPF (pancreatic progenitor cell differentiation and proliferation factor)
- RPL31 (ribosomal protein L31)
- RPS24 (ribosomal protein S24)
- CD63 (CD63 molecule)
- OAS3 (2'-5'-oligoadenylate synthetase 3)
- S100A11 (S100 calcium binding protein A11)
- HLA-E (major histocompatibility complex, class I, E)
- MAP3K13 (mitogen-activated protein kinase kinase kinase 13)
- RPS15 (ribosomal protein S15)
- COX7C (cytochrome c oxidase subunit 7C)
- B2M (beta-2-microglobulin)
